Organism: Homo sapiens
Source: Enrichr library LINCS L1000 Chem Pert
Set type: genes differentially expressed after treatment with a drug or compound
Resource: https://clue.io/

Up-regulated or higher (44):
AKR1B10, AKR1C1, AKR1C2, AKR1C3, ASNS, BMP2, CES1, CHI3L1, CLU, COL6A1, CTTN, DHCR7, DLK1, DUSP4, EGFR, FDFT1, FGFR1, GEM, GSPT2, H2BC12, H2BC5, HMGCS1, IER3, LDLR, LIF,
MAGED2, MLPH, MRPS30, MSMO1, MT1F, P4HTM, PTN, PTPN6, RAB11FIP1, RAP1GAP, RBKS, SFTPC, SFTPD, SIRT3, SQLE, SQSTM1, SYBU, TSKU, XIST

Down-regulated or lower (61):
PLOD2, COL11A1, BZW2, CYTH1, MARCKSL1, LYZ, MCAM, TMEM47, FHL2, SDC2, MFAP5, TSC22D2, MMP12, LOXL2, S100P, HMGA2, ITGAV, CXCL9, MMP11, TGFBI, KIF20A, SLC2A5, TAGLN, TOX3, SULF1,
TPM1, AKAP12, CAST, ANXA3, TMSB15A, KLF4, SPOCK1, COL5A1, DPYSL3, MTSS1, SERPINF1, TNFSF4, PALLD, SPARC, IGFBP5, PLAGL1, QPCT, CALD1, GBP1, HNMT, BAMBI, TUBB6, PAWR, C1S, DAB2,
SLC16A1, MAF, CLEC2B, ALDH1A3, GREM1, NID2, RBM3, DAAM1, CD200, MEF2C, MS4A6A

Set: LJP005 BT20 24H-crizotinib-10
